Rimonabant (Hydrochloride)_HT-29
Homo sapiens, Harmonizome dataset Tahoe Therapeutics Tahoe 100M Perturbation Atlas

Rimonabant (Hydrochloride) perturbation in HT-29 cell line (Tahoe Therapeutics)

Set type: drug perturbation
Association: gene-drug perturbation associations by differential expression of gene following drug perturbation
Measurement: gene expression by RNA-seq

Increased expression (100):
OGA, PTK2, KRT8, CTNND1, PICALM, HSP90B1, ZMYM2, RAD21, KDM6A, PAN3, DSCAM, ATAD2, UBR5, HSP90AB1, ACTN4, AHNAK, HNRNPA2B1, TXNRD1, ANKRD10, SMAD3, BIRC6, PSME4, ARHGEF12, PPP6R3, NF1,
ANKRD11, COG5, MYH9, ADAM17, ZFAND3, FNIP1, USP3, PPP1R15A, TPM3, FAM91A1, NPM1, VMP1, KMT2C, PUM2, AFDN, ATXN1, EEF1A1, SBF2, CNOT12, NCKAP1, ARGLU1, SLC7A11, RBM39, STK24, ACTR3,
EIF3A, UBA2, DIAPH3, SLC2A1, HELZ, SUCO, LUC7L2, HSPA5, TOP1, GSK3B, USP9X, RICTOR, PDS5B, ITCH, DNAJC5, DIDO1, SREK1, UBA6, TRA2A, LSM14A, CCNL1, MBNL2, CKAP5, ASAP2, SPRED1,
XPO1, AKAP13, SND1, PSPC1, YTHDC1, ITGB1, RPL4, RBM26, ZNF292, MARCHF6, CSNK1A1, JMJD1C, MSN, ST3GAL1, HNRNPA1, BCL2L1, EIF4B, NBAS, VEGFA, ANLN, ARHGAP12, MKLN1, WAC, KDM3A, PIK3C2A

Decreased expression (100):
FTL, GAPDH, FTH1, NDRG1, TPT1, RPLP1, KRT20, LOC102724023, TMSB10, EGR1, RPS6, MYH14, LOC112694756, CD55, RPS19, RPL35A, FOSB, RPLP0, TJP1, FRY, JUN, ATP1B1, SCD, RPS8, TRIB1,
ITPKC, SERPINA1, RPL34, PPDPF, EZR, RPL31, KRT19, LYZ, PKM, RPS5, RPL23, LDHA, RPS16, GNAS, RPL12, HMGA1, RPS13, EIF1, S100A10, RPL27A, RPS24, RPL11, B2M, RNF213, RPLP2,
RPS11, CLDN4, LMO7, POF1B, AGR2, ASTN2, RACK1, RPL28, S100A6, PGK1, RPS23, PLOD2, RPS14, ID1, MYO1E, ERRFI1, ZSWIM6, AREG, RPS21, FOS, MUC13, EEF2, SOX4, TPI1, GNPDA1,
RAB7A, IRF2BP2, LAMA4, GSN, RPS3, RPL8, ERO1A, PPARD, ACTG1, RND3, RRBP1, TMEM123, EMP1, RPS25, MUC5AC, FBXO32, RPL9, MMP7, RPL19, SNTB1, SLC45A4, PITPNC1, ENO1, RPS27, FHL2
